Gene list: CPC001 PC3 24H-gr 89696 fumarate-10.0
Species: Homo sapiens
Database: Enrichr library LINCS L1000 Chem Pert
Set type: genes differentially expressed after treatment with a drug or compound
Resource: https://clue.io/

Up-regulated or higher (6):
ABI2, IDUA, MRPL15, NPHP4, TIMM9, ZWILCH

Down-regulated or lower (11):
AAK1 AKR1C1 BMP7 CA12 CEP72 CLDN7 DLEC1 GM2A GULP1 PMPCA SMC4
